Organism: Homo sapiens
Source: Enrichr library LINCS L1000 Chem Pert
Set type: genes differentially expressed after treatment with a drug or compound
Resource: https://clue.io/

Up-regulated or higher (50):
APOD, ASPN, VAV3, FHL1, PDGFC, CDKN1B, CPM, DDX60, CDK19, MAOA, MINDY1, WASHC4, SORBS3, ANPEP, PIK3R1, VIM, DLK1, NDRG2, SMPDL3A, GARRE1, IFI6, ADCY1, CD44, CBLB, SHTN1,
FBN2, SFRP1, PLTP, MEIS1, APOLD1, TCF4, PLAGL1, PRAME, CLDN3, SGK1, ADGRF5, ECM1, TFPI2, XIST, CYB5R2, CCNG2, SYT1, ELK3, NT5E, CHRDL1, ABAT, LGALS1, ADRB2, IGF1, CCN1

Down-regulated or lower (47):
MAT2A DNAJB1 ALOX5AP STIP1 PMEPA1 FLRT3 CEACAM1 CX3CR1 INHBB JMJD6 SERPINB1 EZR CHI3L1 LCN2 TPM4 MMP12 COL5A2 LTF ID4 CCND1 FCGBP CEACAM6 PEG3 AGR2 S100A9
SFN CDC42SE1 CXCL8 FHL2 TFRC DUOX2 GPRC5A SST S100A2 HES1 RPS4Y1 SRGN CRISP3 TRIB3 PSAT1 AKR1B10 TFF2 S100P MS4A3 CTSE CYB5A IL1R2

Gene set: LJP006 SKBR3 3H-GDC-0941-0.37
